# CPC013 VCAP 6H-BRD-K52914903-10.0

Organism: Homo sapiens
Source: Enrichr library LINCS L1000 Chem Pert
Set type: genes differentially expressed after treatment with a drug or compound
Resource: https://clue.io/

Up-regulated or higher (42):
- EFNA4 (ephrin A4)
- RC3H2 (ring finger and CCCH-type domains 2)
- DSG2 (desmoglein 2)
- ETHE1 (ETHE1 persulfide dioxygenase)
- ARTN (artemin)
- CASP6 (caspase 6)
- CACYBP (calcyclin binding protein)
- ATG12 (autophagy related 12)
- CA12 (carbonic anhydrase 12)
- CYP51A1 (cytochrome P450 family 51 subfamily A member 1)
- HLA-DRA (major histocompatibility complex, class II, DR alpha)
- FBLN2 (fibulin 2)
- FOXG1 (forkhead box G1)
- NAXD (NAD(P)HX dehydratase)
- UBE3C (ubiquitin protein ligase E3C)
- ASMT (acetylserotonin O-methyltransferase)
- CD6 (CD6 molecule)
- CROCC (ciliary rootlet coiled-coil, rootletin)
- BTBD7 (BTB domain containing 7)
- CEBPE (CCAAT enhancer binding protein epsilon)
- AOAH (acyloxyacyl hydrolase)
- ERG (ETS transcription factor ERG)
- CTNNA1 (catenin alpha 1)
- ELF4 (E74 like ETS transcription factor 4)
- FN1 (fibronectin 1)
- KCNK1 (potassium two pore domain channel subfamily K member 1)
- ADGRE5 (adhesion G protein-coupled receptor E5)
- CALM1 (calmodulin 1)
- CPN2 (carboxypeptidase N subunit 2)
- COPE (coat protein complex I subunit epsilon)
- GOLGA2 (golgin A2)
- CPNE3 (copine 3)
- ARHGAP28 (Rho GTPase activating protein 28)
- CREBL2 (cAMP responsive element binding protein like 2)
- C2 (complement C2)
- CTAG2 (cancer/testis antigen 2)
- BABAM2 (BRISC and BRCA1 A complex member 2)
- NOTCH1 (notch receptor 1)
- ARIH1 (ariadne RBR E3 ubiquitin protein ligase 1)
- CIB2 (calcium and integrin binding family member 2)
- ECEL1 (endothelin converting enzyme like 1)
- BMP10 (bone morphogenetic protein 10)

Down-regulated or lower (40):
TRAM2, PIH1D1, INPP5B, NRP2, TMT1A, LGR4, PPIA, NFKBIB, SLC26A1, ABCD3, SMYD3, KDM4B, NOX4, PRDM2, LAMB4, RENBP, LAMA1, LOC145678, CUL9, BIRC3, RREB1, NTRK2, PPFIBP2, INPP5D, MFNG,
ITM2B, PRAMEF11, MARF1, OPRM1, WASHC3, KCNQ2, PPP1CA, PSMD10, NPAS2, DTNA, IFNA14, ELOVL6, FASTKD5, PPP1R14B, CASP1
